Gene list: 14d FAM
Species: Rattus norvegicus
Database: Enrichr library TG GATES 2020
Set type: genes differentially expressed in rat or human cells and tissues after a compound
Resource: https://toxico.nibiohn.go.jp/english/

Genes (64):
- Lrtm2 (leucine rich repeat transmembrane protein 2)
- Cldn10 (claudin 10)
- Srd5a1 (steroid 5 alpha-reductase 1)
- Lcn2 (lipocalin 2)
- Mx2 (MX dynamin like GTPase 2)
- RT1-CE5 (RT1 class I, locus CE5)
- Ccl24 (C-C motif chemokine ligand 24)
- Abca8 (ATP binding cassette subfamily A member 8)
- Dyrk2 (dual specificity tyrosine phosphorylation regulated kinase 2)
- Adam11 (ADAM metallopeptidase domain 11)
- Osbpl3 (oxysterol binding protein-like 3)
- Popdc2 (popeye domain cAMP effector 2)
- Prlr (prolactin receptor)
- Rsad2 (radical S-adenosyl methionine domain containing 2)
- Cyp7a1 (cytochrome P450 family 7 subfamily A member 1)
- Tmem176a (transmembrane protein 176A)
- Ro60 (Ro60, Y RNA binding protein)
- Trim24 (tripartite motif-containing 24)
- Il33 (interleukin 33)
- Slc22a8 (solute carrier family 22 member 8)
- Slc22a25 (solute carrier family 22, member 25)
- Thumpd1 (THUMP domain 1 NAT10 acetyltransferase adaptor)
- Cyp2d4 (cytochrome P450, family 2, subfamily d, polypeptide 4)
- LOC100912031 (uncharacterized LOC100912031)
- Bche (butyrylcholinesterase)
- Herc6 (HECT and RLD domain containing E3 ubiquitin protein ligase family member 6)
- Sppl2a (signal peptide peptidase-like 2A)
- Foxh1 (forkhead box H1)
- Gpt2 (glutamic--pyruvic transaminase 2)
- Slc16a10 (solute carrier family 16 member 10)
- Tfcp2 (transcription factor CP2)
- Bckdhb (branched chain keto acid dehydrogenase E1 subunit beta)
- Pkib (cAMP-dependent protein kinase inhibitor beta)
- Il7r (interleukin 7 receptor)
- Cidea (cell death-inducing DFFA-like effector a)
- Bco1 (beta-carotene oxygenase 1)
- Cdkl4 (cyclin-dependent kinase-like 4)
- Hsd11b1 (hydroxysteroid 11-beta dehydrogenase 1)
- Isg15 (ISG15 ubiquitin-like modifier)
- Csad (cysteine sulfinic acid decarboxylase)
- Cela1 (chymotrypsin like elastase 1)
- Eri2 (ERI1 exoribonuclease family member 2)
- Susd2 (sushi domain containing 2)
- Phlda3 (pleckstrin homology-like domain, family A, member 3)
- Gpt (glutamic--pyruvic transaminase)
- Crybg2 (crystallin beta-gamma domain containing 2)
- Sorl1 (sortilin related receptor 1)
- Fcgr3a (Fc gamma receptor 3A)
- Fabp2 (fatty acid binding protein 2)
- Cyp4v3 (cytochrome P450, family 4, subfamily v, polypeptide 3)
- Ca5b (carbonic anhydrase 5B)
- Agxt2 (alanine-glyoxylate aminotransferase 2)
- Ltc4s (leukotriene C4 synthase)
- Pcp4l1 (Purkinje cell protein 4-like 1)
- Bhlha15 (basic helix-loop-helix family, member a15)
- Gpam (glycerol-3-phosphate acyltransferase, mitochondrial)
- Akr1b7 (aldo-keto reductase family 1, member B7)
- Igf2bp3 (insulin-like growth factor 2 mRNA binding protein 3)
- Bag2 (BAG cochaperone 2)
- Ifi44l (interferon-induced protein 44-like)
- Rbm5 (RNA binding motif protein 5)
- LOC102555400
- Cdc50b (cell division cycle 50 P4-ATPase accessory subunit B)
- Sema3c (semaphorin 3C)
